# CPC003 HCC515 24H-mt-21-10.0

Organism: Homo sapiens
Source: Enrichr library LINCS L1000 Chem Pert
Set type: genes differentially expressed after treatment with a drug or compound
Resource: https://clue.io/

Up-regulated or higher (49):
NTRK2, UBR7, LSM14A, NFIB, DNAAF11, LDLRAP1, CFH, MAP4K5, TMEM161A, ZWINT, KCNK5, NRG1, HTR5A, ASRGL1, SLC27A3, PNOC, IL16, ITPR1, TRPM3, ELL2, ADRA1A, RAB11FIP2, ANXA2P1, ITGA1, JPT2,
CTNNAL1, AKR7A3, H2BC8, ITGB3, AGPAT1, EIF4B, CXCR5, AOX1, MARS1, VAMP2, ALMS1, MAPRE3, DNTTIP2, MACF1, ZWILCH, AAK1, ITGA4, C6orf62, MAMLD1, COPS8, CYP2C9, ATN1, IGSF3, HIC2

Down-regulated or lower (25):
- ADCK2 (aarF domain containing kinase 2)
- ARID1A (AT-rich interaction domain 1A)
- ASF1A (anti-silencing function 1A histone chaperone)
- ATXN10 (ataxin 10)
- BCL2 (BCL2 apoptosis regulator)
- C1orf21 (chromosome 1 open reading frame 21)
- CD81 (CD81 molecule)
- CENPM (centromere protein M)
- CIB2 (calcium and integrin binding family member 2)
- CLDN7 (claudin 7)
- CLEC4M (C-type lectin domain family 4 member M)
- CNPY2 (canopy FGF signaling regulator 2)
- CREBBP (CREB binding lysine acetyltransferase)
- CTDP1 (CTD phosphatase 1)
- CYP2A6 (cytochrome P450 family 2 subfamily A member 6)
- DFFB (DNA fragmentation factor subunit beta)
- DPYD (dihydropyrimidine dehydrogenase)
- GALE (UDP-galactose-4-epimerase)
- GZMK (granzyme K)
- NOS3 (nitric oxide synthase 3)
- PDE4DIP (phosphodiesterase 4D interacting protein)
- SATB1 (SATB homeobox 1)
- SLC1A1 (solute carrier family 1 member 1)
- TRAM2 (translocation associated membrane protein 2)
- WDR26 (WD repeat domain 26)
